Gene list: Fostamatinib (disodium hexahydrate)_A-427
Species: Homo sapiens
Database: Harmonizome dataset Tahoe Therapeutics Tahoe 100M Perturbation Atlas
Description: Fostamatinib (disodium hexahydrate) perturbation in A-427 cell line (Tahoe Therapeutics)
Set type: drug perturbation
Association: gene-drug perturbation associations by differential expression of gene following drug perturbation
Measurement: gene expression by RNA-seq

Increased expression (100):
- AREG (amphiregulin)
- VIM (vimentin)
- FTL (ferritin light chain)
- SLC2A3 (solute carrier family 2 member 3)
- GAPDH (glyceraldehyde-3-phosphate dehydrogenase)
- RPS12 (ribosomal protein S12)
- CPOX (coproporphyrinogen oxidase)
- RPS3 (ribosomal protein S3)
- PTMA (prothymosin alpha)
- EIF1 (eukaryotic translation initiation factor 1)
- RPS8 (ribosomal protein S8)
- RPS2 (ribosomal protein S2)
- RPS19 (ribosomal protein S19)
- ZBTB20 (zinc finger and BTB domain containing 20)
- PDK4 (pyruvate dehydrogenase kinase 4)
- RPL37A (ribosomal protein L37a)
- ZNF292 (zinc finger protein 292)
- KLHL24 (kelch like family member 24)
- RPL12 (ribosomal protein L12)
- RPS6 (ribosomal protein S6)
- RB1CC1 (RB1 inducible coiled-coil 1)
- PIK3CA (phosphatidylinositol-4,5-bisphosphate 3-kinase catalytic subunit alpha)
- ATP5F1B (ATP synthase F1 subunit beta)
- CXADR (CXADR cell adhesion molecule)
- CNRIP1 (cannabinoid receptor interacting protein 1)
- CCNL1 (cyclin L1)
- RPLP2 (ribosomal protein lateral stalk subunit P2)
- P4HA1 (prolyl 4-hydroxylase subunit alpha 1)
- RACK1 (receptor for activated C kinase 1)
- PPP2R2A (protein phosphatase 2 regulatory subunit Balpha)
- BIRC2 (baculoviral IAP repeat containing 2)
- RPS23 (ribosomal protein S23)
- RPL11 (ribosomal protein L11)
- POLR2A (RNA polymerase II subunit A)
- ARRDC3 (arrestin domain containing 3)
- TMEM41B (transmembrane protein 41B)
- RPLP1 (ribosomal protein lateral stalk subunit P1)
- MAP3K2 (mitogen-activated protein kinase kinase kinase 2)
- PNISR (PNN interacting serine and arginine rich protein)
- RPL19 (ribosomal protein L19)
- KDM3A (lysine demethylase 3A)
- ELF2 (E74 like ETS transcription factor 2)
- HLA-A (major histocompatibility complex, class I, A)
- RPL34 (ribosomal protein L34)
- CDK19 (cyclin dependent kinase 19)
- RPL26 (ribosomal protein L26)
- RPS29 (ribosomal protein S29)
- BRWD3 (bromodomain and WD repeat domain containing 3)
- BTG3 (BTG anti-proliferation factor 3)
- RPS27A (ribosomal protein S27a)
- EGLN1 (egl-9 family hypoxia inducible factor 1)
- EDN1 (endothelin 1)
- FTH1 (ferritin heavy chain 1)
- AKAP9 (A-kinase anchoring protein 9)
- RPL36 (ribosomal protein L36)
- THOC1 (THO complex subunit 1)
- FBXL20 (F-box and leucine rich repeat protein 20)
- PABPC1 (poly(A) binding protein cytoplasmic 1)
- UBA6 (ubiquitin like modifier activating enzyme 6)
- NUCKS1 (nuclear casein kinase and cyclin dependent kinase substrate 1)
- RPS16 (ribosomal protein S16)
- ERRFI1 (ERBB receptor feedback inhibitor 1)
- RPS27 (ribosomal protein S27)
- ARL5B (ARF like GTPase 5B)
- NKTR (natural killer cell triggering receptor)
- RPS14 (ribosomal protein S14)
- TAF1D (TATA-box binding protein associated factor, RNA polymerase I subunit D)
- RPL5 (ribosomal protein L5)
- PREPL (prolyl endopeptidase like)
- ARHGAP12 (Rho GTPase activating protein 12)
- RPL32 (ribosomal protein L32)
- MLLT10 (MLLT10 histone lysine methyltransferase DOT1L cofactor)
- EEF2 (eukaryotic translation elongation factor 2)
- RPL18 (ribosomal protein L18)
- RPL23 (ribosomal protein L23)
- RPL4 (ribosomal protein L4)
- RPL8 (ribosomal protein L8)
- TM7SF3 (transmembrane 7 superfamily member 3)
- KIF3A (kinesin family member 3A)
- ACBD3 (acyl-CoA binding domain containing 3)
- TRMT112 (tRNA methyltransferase activator subunit 11-2)
- OGA (O-GlcNAcase)
- RPS13 (ribosomal protein S13)
- RPL9 (ribosomal protein L9)
- CAMTA1 (calmodulin binding transcription activator 1)
- OXR1 (oxidation resistance 1)
- RPL6 (ribosomal protein L6)
- EPRS1 (glutamyl-prolyl-tRNA synthetase 1)
- USP3 (ubiquitin specific peptidase 3)
- KTN1 (kinectin 1)
- RPL17-C18orf32 (RPL17-C18orf32 readthrough)
- ELP2 (elongator acetyltransferase complex subunit 2)
- PER1 (period circadian regulator 1)
- RPS15 (ribosomal protein S15)
- RNF145 (ring finger protein 145)
- TMEM39A (transmembrane protein 39A)
- KMT2E (lysine methyltransferase 2E (inactive))
- MXI1 (MAX interactor 1, dimerization protein)
- THOC2 (THO complex subunit 2)
- ATP5F1E (ATP synthase F1 subunit epsilon)

Decreased expression (100):
NLGN1 SEMA3A PDE4D HMGA2 SCD PCDH7 MMP12 DST ROBO2 SEMA3C YAP1 EHBP1 SMURF2 HSP90AA1 ZNF804A DPYD NHSL1 RAB7A RASAL2 CELF2 ASPH LRRTM4 JMJD1C SERPINB2 CUBN
ADIPOR2 TBL1XR1 TENM3 RERE MSRB3 ERC1 TAS2R14 RIMS2 DLC1 HNRNPA2B1 PDGFC PITPNC1 ZSWIM6 ALDH1A1 LRPPRC HSP90B1 NEBL EGR1 AHNAK BCHE CMIP INTS6 ERBB4 PPP6R3 MACF1
VTI1A SRGAP1 ZFAND3 USP34 ANKS1B EDARADD SLC7A11 DCBLD2 LPP ERBIN TFPI SLC38A2 EIF4G3 ADGRG6 HSP90AB1 KCNQ5 UBE2E2 CUX1 IMMP2L CANX MTAP ANKRD17 AGAP1 TRIO EXOC4
NAV3 CSMD3 CDH12 FNDC3B NFAT5 COMMD10 RAB10 PRIM2 SMC4 HIVEP2 NABP1 L3MBTL4 DOCK1 GNB1 ANXA1 ANKRD28 SETX CALR HDAC9 LMO7 CCND1 AFF4 RABGAP1L ERO1A ETV6
